Organism: Homo sapiens
Source: Harmonizome dataset LINCS L1000 CMAP CRISPR Knockout Consensus Signatures
Set type: gene perturbation
Association: gene-gene associations by differential expression of gene A following perturbation of gene B
Measurement: gene expression by L1000 assay

Increased expression (250):
CA2, FABP4, CXCL12, HBB, KRT13, EIF5A, SFRP1, MAL, GATM, LGALS13, AK4, GPM6B, PHLDA1, LY6D, SPRR3, ID3, ADD3, FHL1, PSAT1, SERPINB9, FABP5, EEF1A2, AKR1B10, PDE4B, DEFB1,
ADIRF, BEX1, ID1, TFF1, NHERF1, ACTB, SET, IFI16, SERPINB1, MDFIC, CFD, TPBG, CRABP2, NTRK2, TFPI, LYZ, IGFBP2, SLC16A1, DHRS2, LHFPL6, CD200, PKIA, DLK1, TPM4, PI3,
PITX1, CDC42, OLFM1, FZD6, MMD, MYBPC1, UBE2E3, GPC3, RHCG, HHEX, PBX1, CLDND1, EIF2S3, TCN1, WNT5A, TGFBR2, ALB, MME, ANXA1, PLP1, NRN1, S100P, AKAP12, OPHN1, PSCA,
SELENBP1, KLK6, EREG, S100A7, PXMP2, CAV2, ARID4A, PPID, CLCA4, PEX2, RBBP4, ANXA3, HSPD1, DCPH1, TTN, DHRS3, PRPF4, ID4, SRSF1, PRDX2, ELANE, DAXX, ME2, HPGD, MAN1A1,
YIPF5, CANX, FXYD3, TSPAN8, CD99, MPO, CNN2, PDZK1, NUP37, AREG, CAV1, SUB1, STMN2, TNNC1, ATP1A2, KRCC1, GLTP, TAF9B, COMMD10, DAZAP2, STC2, PPP1R3C, DSG3, ADH1B, HACD3,
WIF1, KLK8, PLPBP, NLRP2, ACTA1, GGH, TRAM1, ANXA2, RMND1, MFAP4, SRPX2, SPC25, HOXC6, EXOC5, PRKD3, HILPDA, GNAI1, CETN2, KIF5C, EDN3, G0S2, SPINK5, SELL, SLC35A5, EDNRB,
ALDOB, TMPRSS11D, PTCH1, OGN, FGFR1, CAPNS1, MACIR, MYH2, ACKR3, RTN2, PFKFB3, MNDA, NUDT21, TPM2, ASAP1, CAND1, POU4F1, SORD, SLC2A5, TFDP1, KLK13, ERAP2, PLAGL1, HIGD1A, FGFR2,
MSMO1, RFC2, CLU, CFI, SST, SPRR2B, EFEMP1, IL6ST, ATP5PD, BMP4, UQCRC2, PTGIS, SEMA3A, CPOX, SORBS1, SPRR1A, PIGB, SHCBP1, CASP2, PUF60, COX7B, TMPRSS11E, HSPA4, SMC1A, TMOD3,
RHOBTB3, CDH3, MED6, PGAM1, ADH1C, DLD, SIAH2, TMEM47, S100A12, GYPC, PLIN3, CDC42SE1, MS4A3, NID1, NDN, ADCY3, MECOM, RBM3, CYB5R4, MKI67, C8orf33, ANXA10, CRNN, RHOA, NPTX2,
CNN3, EIF3I, ATG5, KLK10, FSTL1, IGFBP4, GJA1, CSTA, AOX1, ANXA2P2, CTSS, CRCT1, BMAL2, GLT8D2, SLC4A1, MYO1C, ENPP2, HOXB7, ZNF185, EIF5, TNFSF10, ELF1, CSRP2, USP11, ALCAM

Decreased expression (249):
MAP7, WDR7, DEGS1, NVL, TIMM22, NEAT1, SFTPB, DSP, TPSAB1, HLA-DQA1, MAMLD1, IPO13, AAMDC, MICAL2, SFTPA2, FTH1, STK26, PTK2B, CNPY3, POSTN, WT1, EPCAM, AMDHD2, VEGFA, NFATC3,
PLAAT3, INHBA, SKIC2, CTSD, ADGRF5, APOD, CYP1B1, PDPK1, MLPH, PDGFC, PARP8, NUPR1, CXADR, RPS4Y1, FN1, AGAP1, GNA11, EML3, LDOC1, SQSTM1, MMP1, HSPA1A, NUDT9, GPNMB, CCL5,
CXCL9, PLA2G7, NUSAP1, DPP4, SIDT2, NDUFS8, YBX3, CLDN3, PPP1R14B, KDM5D, HS3ST2, USP32P2, ACSL3, TSPAN4, COL9A2, SPINK2, MAF, KCNS3, GUCY1A1, NKX3-1, NOTCH1, GNAS, SFRP4, BPIFA1, HMOX1,
PXDC1, WASL, KLRK1, TACC2, CAPN2, GAPDH, CCDC86, ARHGAP22, SPRED2, CASP10, IL6R, TNFRSF10B, DUS1L, KIF5B, PHLDA2, CCL19, FKBP11, CUTA, CD9, REXO2, AKR1C2, DDAH1, CYP11B2, PIEZO1, ABHD2,
TRIO, SMAD7, DGS2, CLCN7, SLC34A2, GADD45A, PLD3, PERP, DOCK4, STX3, PKD1P1, SLCO4C1, LMNA, SLC26A2, NOP2, MLLT3, RAPSN, MCOLN1, IER5, MEIS1, KCND3, HOMER3, LGSN, BPHL, UBXN1,
DOHH, PGGHG, KLK5, RANGAP1, SLC20A1, THAP12, DDX11, KCNN2, RPRD2, NSUN5P1, CD4, MAP3K5, ELOVL5, TNFRSF12A, PLXNC1, TES, TPP1, TENT5A, MAPK8IP3, ASRGL1, SUGP2, CCN3, UVRAG, ZCCHC2, P4HTM,
LIF, RFTN1, IGF2R, DNM1L, QPRT, SF3B2, CD8A, TOMM40, SCGB1D2, JAG1, PON3, DVL1, NEU1, RBPJ, KLK3, GNMT, SIK1, TPM1, HAUS3, LMO3, GALNT11, HSPA6, PTP4A3, PHF1, DPM3,
TRIM37, CMTR1, CMAHP, CCL20, CD84, ATG4B, ATG2A, C11orf21, OAZ3, ACAN, ERMP1, CAMTA2, PIP, MICAL1, HDLBP, PROS1, NPIPA1, PLA2G4C, INPPL1, KLF5, SCGB2A2, FAM53B, DAPK3, CROCCP2, DENND4B,
CDC42EP3, RETREG2, PICALM, TRPV6, LRPAP1, MINK1, GGA1, FAM30A, COL16A1, ENC1, MYC, PLCB3, FAAP100, CDH15, GBA1LP, CLGN, OTUD4, VNN1, BRD2, DDX39A, NOTCH2NLA, CTSA, MEA1, CD37, VPS37C,
HDAC9, NME3, IFI6, COL7A1, SLC4A2, EPS8, DKFZP586I1420, AKR1C1, NINJ2, DXO, SFTPC, KCTD5, CENPT, DOCK9, NDUFV1, CHKA, CD7, ESF1, SNX11, NSMF, CP, TDO2, CLN3, E4F1

Gene set: ITPA
inosine triphosphatase (nucleoside triphosphate pyrophosphatase). This gene encodes an inosine triphosphate pyrophosphohydrolase. The encoded protein hydrolyzes inosine triphosphate and deoxyinosine triphosphate to the monophosphate nucleotide and diphosphate. This protein, which is a member of the HAM1 NTPase protein family, is found in the cytoplasm and acts as a homodimer. Defects in the encoded protein can result in inosine triphosphate pyrophosphorylase deficiency which causes an accumulation of ITP in red blood cells. Alternate splicing results in multiple transcript variants. [provided by RefSeq, Jun 2012] (NCBI Entrez Gene Database, 3704)
Link: https://ncbi.nlm.nih.gov/gene/3704
